Gene set: CD58
Organism: Homo sapiens
Source: Harmonizome dataset LINCS L1000 CMAP CRISPR Knockout Consensus Signatures
Set type: gene perturbation
Association: gene-gene associations by differential expression of gene A following perturbation of gene B
Measurement: gene expression by L1000 assay
CD58 molecule. This gene encodes a member of the immunoglobulin superfamily. The encoded protein is a ligand of the T lymphocyte CD2 protein, and functions in adhesion and activation of T lymphocytes. The protein is localized to the plasma membrane. Alternatively spliced transcript variants have been described. [provided by RefSeq, Jan 2009] (NCBI Entrez Gene Database, 965)
Link: https://ncbi.nlm.nih.gov/gene/965

Increased expression (250):
HSPA1A, TFPI2, XIC, S100A8, LCN2, S100A9, RNF167, HSPB1, CFB, SERPINB2, CXCL8, CRABP2, AQP3, SSBP2, LYN, HSPB8, HMOX1, GNG11, TM4SF1, GAPDH, PEG10, CYP4B1, IL6ST, MAFB, DEFB1,
TBC1D9, CSTA, DHRS2, SC5D, S100A12, PRKAR2B, BCL3, MARCKS, ADAMTS1, CRYAB, SEC62, FGG, TUBB2A, AHNAK, KRT14, PLBD1, BASP1, SLPI, IL6, SELENOP, ZIC1, ACSL1, RELN, BEX3, F3,
TGFBI, POLR2D, AKR1C2, KLK10, KLK11, LAPTM4B, PTGES, AMOTL2, FRY, TMEM45A, IRS1, KRT17, RNASE3, KLK7, NUDT9, NEAT1, BST2, TUBA4A, PF4, CCL20, MCL1, MX2, SNCA, HSPA6, HBB,
ARL8B, RAB21, CST6, FGB, SGCE, TMBIM1, IL1R1, ENAH, KRT19, KLHL24, G0S2, IL1RN, S100P, GULP1, ARPC1B, TFPI, LIMCH1, KLHL9, PPIF, FN1, RNASE2, SCNN1A, GNAI1, CP, TENT5A,
PERP, MDK, TNFAIP3, HMGCS1, SCUBE2, PPBP, FCN1, DCLK1, MX1, GRN, ZNF160, PSCA, CUX1, RAD23B, CCDC6, TMEM100, ARG1, FBXW12, ANXA9, EMC3, GPX3, NAMPT, SLC38A1, TNIP1, CDKN1A,
SECTM1, SST, TMT1A, EGR1, QPCT, ATF3, UCHL1, ARHGAP29, DOHH, SOBP, LYZ, S100A11, GOLT1B, MCM2, MGLL, CD36, MUC16, MAP2, TUBB6, PAEP, CST3, PCCB, KYNU, BID, UBE2L6,
ZNF721, FAIM, SQSTM1, CES1, RBMS1, NCAM1, PFKFB3, ARF3, TSPYL5, TCIM, RAB7A, BCAS4, RND3, TTC9, SAT1, BCAS1, SEM1, STC1, PRR13, MXD4, WFDC2, FGA, CKAP4, CLDN5, BANP,
KLK8, EIF5A, ZNF281, ATP6V1B1, TACSTD2, KLK6, CDV3, TSPYL1, TGFB1, ITIH5, PEG3, ITGA2B, C1R, PDZK1IP1, SERINC1, GADD45B, FLRT3, FOXC1, AKR1C1, TLE5, CAST, HCK, WDR26, ALDH1A3, CEBPB,
TYROBP, HAUS2, BAG3, RIPK2, IFIT3, LOC105375355, PTGS2, HOMER3, GABARAPL1, HSPH1, UCP2, SQLE, ADGRG6, ISG15, SS18, GPRC5A, BTG2, BIK, NXN, ID2, CXCL1, DNAJC12, TSC22D2, C1S, HIGD2A,
NPR1, IFI30, TOX3, FRS2, HSPE1, NMB, SMAD7, GNAS, PELI1, THBS4, NFKBIA, IFITM2, STC2, ACVR1, OSBPL10, CLDN10, PTPRK, TNS3, IRF7, RAB13, FGL1, VCAN, HP, ATXN7L3B, CRK

Decreased expression (249):
CD58, RPS4Y1, HPGD, JCHAIN, CD320, CALML4, EIF1AY, KDM5D, POSTN, ADO, PTGER4, IGSF3, TYMS, ATP1A1, MMP12, PSRC1, CCNF, CD48, KRT20, SLC16A1, FXYD3, SLC26A3, PIP5K1B, EGR2, CD2,
SULF1, DEFA5, MCTP1, ADAMDEC1, FKBP11, CD69, LGALS4, KCNN4, HEPH, TFF3, ACSL5, VCAM1, DPM3, CAMK2N1, TIMP3, DDOST, VPS72, EXTL2, NCAPD3, CDH17, PRDX4, ZFP36L2, MAN1A2, ACAA2, HMGB3,
VPREB1, CHST11, KRT81, ACE2, USP48, CLCA1, PRAME, RPA2, SPINT2, MAD2L1, THYN1, CDC20, TXLNA, NTS, USH1C, TM6SF1, GIPC2, ASXL2, COMMD8, ENTPD1, TMEM158, BMP4, PDE4DIP, CTNNA2, KYAT3,
TRAPPC3, GPA33, E2F2, RPS6KA5, RCAN1, ITGB3BP, NUSAP1, SLC6A8, SACS, TNFRSF17, S100PBP, SLAMF7, CCNA2, CD96, SI, UGT2B17, RANBP1, TST, HERPUD1, PMP22, AKR7A2, FABP6, GGH, CXCL13, SAP30,
SPRY2, GOLPH3L, RBBP4, SPOCK1, RHOA, TAF12, PSAT1, HMG20B, HLA-DRA, DDX3Y, PLEK2, ACYP1, ANP32E, SSR4, AHI1, CENPX, CD52, FABP1, RPS6KA1, ARFGAP3, PSIP1, PRKCA, KIFAP3, STMN1, RAB22A,
SLC25A24, FBP1, PSMD10, IGFBP6, APOBEC3G, RHOC, GZMA, COL5A1, ADD3, CKS1B, HOXB7, ACOT7, DDAH1, CYB561, TIPRL, MAGEA3, KIF15, CRELD2, HDAC1, LRRC19, GIMAP4, CYTL1, CXCL14, SIRT3, IRF4,
SLC3A1, DHRS11, GSTA4, IVNS1ABP, EAF2, SERPINE2, SKP2, LOXL1, CA9, ELP1, TSPAN8, DMAC2L, CCRL2, MEP1A, PLS1, PSMA5, FABP7, NELL2, ACADM, ARL4A, ANKRD36, PGAM1, SLC17A3, HSDL2, HDHD5,
ITGB4, ACP6, GNG12, SLC47A1, DESI1, TMC5, FAR2, DDX10, ICMT, CDH11, DCXR, RXYLT1, ATP5PB, CD99, RNF128, DNAJB9, EPS8L3, PTH2R, IGSF6, FTSJ1, TGIF1, BDH1, UTP18, UCK2, EEF1A2,
SEPTIN11, GPSM2, TIMM9, TRIB2, MTM1, GBP1, SAMSN1, BATF3, PYGB, GIMAP6, ABCD3, PCK1, CKS2, CHD1L, ALDH1A2, HMGCS2, ME2, ANXA13, EDN3, F2RL1, PDSS1, ACTA2, GALNT12, ATP8A1, ZNF124,
TIPIN, GATA6, ADORA2B, ECI2, GSTO1, PAICS, DPYD, GOLM1, PPA2, NCK1, GPR171, COL17A1, DKK4, IL18R1, CYP3A5, GMDS, MZB1, CLDND1, GALNT10, ITM2A, RGS1, RBBP8, SCLY, GALE
